# CPC006 HT29 6H-b675700.cdx-0.04

Organism: Homo sapiens
Source: Enrichr library LINCS L1000 Chem Pert
Set type: genes differentially expressed after treatment with a drug or compound
Resource: https://clue.io/

Up-regulated or higher (111):
AASS, ADH5, ADRA2A, AK2, AMDHD2, AMT, ANKRD12, AP2S1, APOE, ARHGEF3, ARID5A, ASRGL1, ATP2A3, B3GALT1, BAP1, BATF, BNC2, BSPRY, C11ORF48, C11orf71, C1QA, C1QB, C5, C6orf47, C6orf62,
CALM3, CAPZA2, CCDC59, CCL25, CCND3, CCR9, CD81, CDHR1, CEP68, CHRNA9, CLN3, CLU, CNTN1, COL1A1, COPZ2, CPS1, CRB1, CREB3L1, DCAF10, DICER1, DSG2, EDEM3, ENSA, EP300, EPS8L1,
ERGIC3, ERLIN1, ESR1, ETF1, FNBP1, GRID2, GTPBP1, H2AC11, HADHA, HDC, HLF, HNF4G, HOMER2, HSD17B11, HSP90B1, HSPH1, IGHM, JPT2, LOXL1, MAIP1, MELK, MIA2, MNAT1, MROH9, MYO1F,
NABP1, NOP16, NOTCH1, NREP, NUSAP1, PHGDH, PKLR, PKP3, PLP1, PLXNA1, PPARG, PPCDC, PRCP, PTK2B, REEP5, REG1CP, RFC2, RITA1, RNASEH2A, SH3BP5, SLC22A1, SMC1A, SOX11, SPR, SSTR3,
STK25, STXBP2, SYNGR3, TCERG1, TRIM13, UBE2C, VWA7, ZBTB3, ZNF586, ZZEF1, ZZZ3

Down-regulated or lower (59):
ZXDC, GREB1, PLCB3, SPAG7, APOBEC1, PTPRA, GFPT1, CDK1, ACOX1, TP53BP1, ALDOA, CLEC1B, ZWILCH, TDRD3, PSMD10, RBM6, CD80, BHLHE40, ALX3, PPP1CA, CRYZ, LBP, FKBP1A, ZSWIM1, FRMPD4,
GRB10, COPB2, CAPN1, EPOR, RABEPK, BAIAP3, NR1H2, LINC01565, CA4, SRCAP, TEAD3, ADAR, AP1S1, HDAC6, CFLAR, ATXN2L, CRX, SIGLEC8, EIF1, HLA-DRA, ZSCAN5A, ZSCAN18, ZNF821, MSH6, ALDH9A1,
SPICE1, WHRN, ZSCAN2, ADK, CACNB2, MAPKAPK2, GINS1, PPP2R5D, GRIK3
